Organism: Homo sapiens
Source: Enrichr library RNAseq Automatic GEO Signatures Human
Set type: genes differentially expressed between conditions of a GEO RNA-seq study

Up-regulated or higher (250):
AARS1, ABI2, ABLIM1, ACLY, ACOT7, ACSL5, AHNAK2, AHSA1, AIFM1, AKAP12, ALDH3A2, ALG8, AMIGO2, ANTXR1, AP2B1, ARIH2, ASNS, ATP5IF1, AVPI1, BCL2L1, BLTP2, BTBD3, BZW2, CACYBP, CALM1,
CANX, CBX6, CCDC85B, CCN1, CCND1, CCT4, CDC123, CDH13, CDH2, CHD1L, CHD3, CISD3, CLDN1, CLIC1, CNDP2, COL6A1, COL7A1, COTL1, COX7A2L, CPNE1, CPT1A, CS, CTSC, CYBRD1, CYP51A1,
DBN1, DCBLD2, DDX46, DPYD, DPYSL2, DPYSL3, EBNA1BP2, EFEMP1, EHBP1L1, EID1, EIF2AK4, EIF4EBP1, EIPR1, ELOVL5, EMP1, EMP3, EPB41L1, EPRS1, ERLIN1, ETV5, EXOC4, FAM120AOS, FAM81A, FANCI, FARSB,
FBN1, FDFT1, FHOD1, FKBP3, FLNA, FRMD3, GABRE, GALNT1, GALNT10, GART, GDF11, GEMIN5, GLP2R, GNG12, GRK5, GSS, GTF2A2, H1-0, HDGF, HES7, HIF1A, HMGA1, HSD17B4, HSPA5, HSPB1,
HSPE1, HSPH1, IARS1, ID3, IDH1, IDI1, IER3, IGFBP7, IGFN1, IL18, IL20RB, ITGA2, ITGA3, ITGA6, ITPK1, ITPR3, ITPRIP, ITSN1, JAG1, JPT1, JUN, KIF1C, KIF26A, KRT80, LARS1,
LSS, LTA4H, LTBP4, LYPLA1, MARS1, MCCC2, MET, MLEC, MRPL24, MRPS6, MSI2, MSMO1, MT-ND3, MYEOV, MYO10, MYOF, NCSTN, NDUFS5, NHERF1, NHP2, NIBAN1, NNT, NR1D2, NT5C3B, NT5E,
NTN4, NUCKS1, NUDCD3, OAS1, ODC1, OGFOD1, OGT, OSBPL1A, OXCT1, PAGE1, PALM2AKAP2, PAQR5, PBX1, PCSK9, PDK4, PEA15, PER1, PFDN2, PFKM, PFN1, PFN2, PGRMC1, PHF20, PHGDH, PHLDA1,
PHLDB2, PIK3R2, PODXL, PPA1, PPID, PRMT1, PRNP, PRPS2, PSAT1, PSMD5, PTMS, PTP4A2, PYGL, RAB2A, RAB31, RAB7A, RANGRF, RHOBTB3, RHOC, RPL36, RPL41, RPS6KA1, S100A16, S100A4, S100A6,
SCD, SEC23B, SELENOW, SEMA3C, SERPINB5, SERPINE1, SERPINE2, SF3A3, SHC1, SHISA5, SIGMAR1, SLC20A1, SLC26A2, SLC38A1, SLC39A7, SLC44A2, SLC4A2, SLIRP, SMIM10, SNRPF, SPRYD3, SQLE, ST6GALNAC4, STAT6, STC2,
TBC1D16, TBC1D5, TCP1, TDP2, TIMELESS, TIMP1, TMBIM4, TMSB10, TMSB4X, TNFRSF21, TOMM5, TOP1, TPCN1, TRAF7, TRIB3, TSPAN3, TTL, TUBA4A, TXN, UBA1, UGDH, VOPP1, WWC3, YARS1, ZFP36L1

Down-regulated or lower (250):
ABHD17C, ACTG1, AFAP1, AGFG1, AHNAK, AK4, AKAP13, AKAP9, ALDH1A3, ALYREF, ANKZF1, ANLN, ANXA1, ARHGAP11A, ARHGAP21, ARNT2, ASPH, ASPM, ATP11A, ATP2B4, B4GALT1, BACE2, BASP1, BBX, BCLAF1,
BEGAIN, BIRC3, BLTP1, BNIP3, BPTF, BRWD1, BTAF1, C3, CA9, CAPN2, CASP14, CD44, CD55, CD59, CD99, CDKN2C, CENPE, CENPF, CEP350, CLIP1, CLTB, CNOT8, COL15A1, CPS1, CPSF6,
CREBBP, CREBZF, CSRP1, CTSD, DDX17, DDX3X, DEK, DIDO1, DIO2, DLGAP5, DMAP1, DSP, DST, E2F7, ECT2, EEF2, EGFR, EIF3A, EIF5, EME2, ENO1, EPAS1, EPPK1, EWSR1, FAR1,
FBLN1, FBN2, FOSL2, FOXM1, FTL, FUS, GALNT2, GBE1, GLI3, GNAS, GOLGA4, GOLGB1, GRN, HAUS6, HGS, HIPK3, HK2, HNRNPH1, HSP90B1, ICE1, IGF1R, IGFBP3, IL1RAP, IL6ST, IP6K1,
IRF2BP2, KDM3A, KDM4B, KHSRP, KIF5B, KLF6, KRT17, KRT7, KRT8, KYNU, LAMA5, LAMC1, LDHA, LENG8, LGALS3, LGALS3BP, LMAN1, LOXL2, LTBR, MAGED2, MAP2K1, MAP7, MAPK4, MATR3, MAZ,
MBNL3, MCM5, MDC1, MED13, MFSD12, MGST1, MKI67, MRC2, MT-CO1, MT-ND4, MTUS1, MYH9, MYO1E, NABP1, NCAPG, NCCRP1, NDRG1, NEDD4, NHS, NKTR, NNMT, NPLOC4, NPTX1, NR2C2, NUCB1,
NUMA1, ONECUT2, OSMR, OTUD1, P4HA1, P4HB, PABPC4, PBRM1, PFKP, PHIP, PICALM, PLAGL1, PLEC, PLOD2, PNISR, PON2, PPP1R10, PPP1R15B, PRC1, PRSS56, PRTG, PTP4A1, PTPRF, PTPRJ, RAD21,
RASAL2, RBBP6, RBM12, RBM39, RC3H2, RHOB, RICTOR, RIF1, RNF213, ROCK2, RPTOR, S100A10, S100P, SACK1G, SACK1H, SAT1, SBNO2, SDF4, SERPINB6, SFPQ, SH3GL1, SLC25A6, SLC27A2, SLC2A1, SLC2A3,
SLC39A10, SLC7A5, SMAD3, SMC1A, SMC4, SMCHD1, SREBF1, SREK1, SRRM2, SRSF1, SRSF3, SSRP1, STAG1, STAT3, SUPT6H, SYDE1, SYNE2, SYT12, TAF1D, TAOK1, TBX3, TENT4A, TGFBI, TGFBR1, TK1,
TKT, TLE3, TM4SF1, TMED3, TMED9, TMEM250, TNIP1, TNS1, TOP2A, TPR, TPX2, TRIM28, TRIM29, TRIM44, TRIO, TTC17, TUBB4B, UACA, UBN2, UBTF, WDR1, WWC1, YAP1, ZC3H11A, ZYX

Gene set: Differential Rnas Sorbs2-Depleted Ovarian GSE101594 1
Study: GSE101594
